Silenced gene: GALNT1
Species: Homo sapiens
Database: CM4AI KOLF21J CRISPRi Gene Perturbation Atlas, Harmonizome

Up-regulated genes (221):
CLEC4A, PSD4, DNAH12, CAMKV, ATL3, IZUMO4, VWA7, TMEM132C, APCDD1L, KLK15, CGA, LY6K, B4GALT2, NDST3, CLCN1, CHRNB3, OR10AG1, FAM180B, OR2AG1, TAS1R2, ARHGAP36, OPRM1, PARVG, GNG8, SPINK6,
EIF4E1B, CLEC18B, ISLR2, IL17REL, RCVRN, PTPRH, ATG4A, SLC35D3, LOC124903372, HP, SACK1A, MROH5, GIPC3, ATXN3, CMTR2, RNF227, SHOX2, PLIN4, GLMN, TMEM215, TAMALIN, CHCHD4, TLX2, BCAS1, KLK14,
LDHAL6A, MLANA, TUBA3D, SDR42E2, SCN10A, ZBTB26, TPBGL, CFP, LCN15, TGM6, CTXND1, KCNF1, TMPRSS11F, PLXND1, VPREB3, FAM53B, NCMAP, ZNF808, SLITRK4, CATSPERD, ISLR, RHOXF2B, ALDH8A1, CLUL1, TRO,
EPO, PCDHB8, ELMOD2, CFAP157, CRX, BTBD7, CDRT15, FCER1G, MST1, ANKS1B, ORM2, CST7, ASB10, GPR22, TSKU, PUS3, MS4A7, PCDHGA2, PMCH, PCDHGB4, ALG10B, HLX, P2RX1, OCSTAMP, CLC,
NUDT18, LILRB3, PTHLH, ITPRID1, H3-7, MCHR2, FAM181B, GOLGA6L10, RTBDN, ADAM2, HCRT, DNMT3L, GRTP1, HHATL, SH3D19, RNF212, ABCC9, DSG1, MTNR1B, TP63, RPUSD3, GPR4, CCL5, B4GALNT2, CD79A,
TMEM235, RASSF10, PCDHA2, UCP1, VXN, SLC25A47, TSGA10IP, HTR3B, NPIPA9, ZNF492, IFITM2, OLIG1, PGBD4, CELA2A, CCDC68, TBC1D1, FCRLB, CEACAM8, PRR29, FRG2C, TGM7, MAP3K7CL, PCDHGA12, ZNF556, RHOXF2,
DEFB134, FBRS, C15orf62, RUFY4, TMEM238L, NABP2, RNF112, CD34, CIST1, DES, CCR9, EMCN, DGAT2L6, NLRP11, LRRN4, ARHGEF38, LIMK2, EBF4, ECM1, PRELID2, TCEA2, HRG, HSPB9, DCTPP1, MESD,
LYL1, SPDEF, CRIP1, CXCL2, C5AR2, CTRC, SLC35F1, DNAI7, C2orf66, NMUR1, COL13A1, LPAR5, PCDHB4, OPRL1, ZBED6, MARS2, NPSR1, SCARF1, TTC36, TLR6, PDE6C, AWAT1, CYP2C18, DCAF12L2, ODF1,
IFNAR1, CFAP45, BMERB1, NPIPA6, PRR18, CPHXL2, CACNA1S, COX8C, EXOC3L1, CLEC4D, SSX3, ACAN, RNF17, SP100, CATSPERH, CASS4, GDA, SLC26A8, C5AR1, AGR2, BTNL2
